# OE-04-VO07_10uM

Organism: Homo sapiens
Source: Harmonizome dataset NIBR DRUG-seq U2OS MoA Box Gene Expression Profiles
Set type: drug perturbation
Association: gene-drug perturbation associations by differential expression of gene following drug perturbation
Measurement: gene expression by RNA-seq

Dose=10uM, 2-(4-isopropylphenyl)-7-methoxy-1-(2-methoxyethyl)-5-((2-(methylsulfinyl)pyridin-3-yl)methyl)-4-(trifluoromethyl)-1H-benzo[d]imidazole, Calcium-Sensing Receptor (CaSR) Antagonists targeting CASR (Novartis, 24753707)

Increased expression (41):
RPL8, UBA52, LDHB, FTL, APRT, RPS16, RPS18, RPS11, SSR4, EIF4EBP1, RPL27A, UBC, BEST1, FAU, RPL13A, RPS27, RPL18A, RPL36, TMSB10, ATP5PO, ELOB, RPS17, UPP1, FTH1, BLVRB,
RPL19, RPS13, RPL15, RPL28, CRYAB, RPS5, TSTD1, COX6B1, ECI1, PFDN5, RPS23, PPDPF, GSTP1, UQCRFS1, TIMP1, UQCR10

Decreased expression (5):
FDFT1 HMGCS1 TAGLN NFKBIA ACTG1

Link: https://pubchem.ncbi.nlm.nih.gov/compound/24753707
